Organism: Homo sapiens
Source: Harmonizome dataset LINCS L1000 CMAP Chemical Perturbation Consensus Signatures
Set type: small molecule perturbation
Association: gene-small molecule associations by differential expression of gene following small molecule perturbation
Measurement: gene expression by L1000 assay

Increased expression (178):
RNPS1, C9orf78, YOD1, DDX43, CCDC186, PIP4K2C, CXCL13, IL7R, MFSD1, RP2, IL6, DBF4, CENPI, SNAPC1, CENPC, CXCL1, FBXO34, RASAL2, SELENBP1, ARG2, SRSF5, AKAP7, RAB22A, SNX4, SNW1,
GALNT1, STK38, THADA, KDM7A, C1S, TXLNA, DKFZP586I1420, ARID4A, GOLGA8A, KBTBD2, MEAF6, DPYSL4, RRAGC, MMUT, NEO1, CDC40, BTN3A1, STIL, C6orf47, NXF3, CDCA8, AOAH, SECISBP2L, ENOX2, AGO1,
ZDHHC7, AGO4, MMP9, PTN, ERCC6L, RNF8, AKAP10, BNIP3, NDC80, RTF2, BAG5, PNMA1, UBAP1, TNFSF13, CXCL3, BTC, UPK1A, PLAUR, GABARAPL1, OLFM4, MRAP, BUD23, PPIE, KLHL7, ELF2,
ICAM4, HSF2, PID1, P2RY13, C1R, CDK12, FECH, DCLRE1B, AGA, NUP107, DYNC1LI2, SNIP1, ADCK2, E2F3, RBM15, SETD2, STMN1, SRPRA, TBK1, CEP97, FBXL4, SLC9A6, ATF5, ZNF148, DEPDC1,
NCAPG2, LRRC15, DDX24, PPP4R2, PHF14, MTHFD2, B4GALT4, CCT6B, ITCH, SNX2, CXCL2, UBE2D1, MIOS, CD6, UNC50, CCNB2, MSL3, AP1G1, MAP9, LCOR, SLC11A2, RESF1, FBXO11, TBCC, TLR1,
ABCC10, PPP2R5C, ZC3H12A, UPK3A, PLK4, TMEM254, PTTG3P, SLC35F5, RIPK1, SLC7A8, CREBL2, SCML2, KIAA0232, CYRIA, NUDT1, FPR1, KMT5B, ZCCHC8, IQCB1, GSPT2, NPC2, CDC6, FUBP3, TSPYL1, TRIT1,
METTL4, RBM48, MTCH1, ERLIN2, PRKAA1, RAC1, ZNF165, ZBTB14, BEX3, TGFBR1, VPREB1, GOLGA7, RRN3, TOMM70, NACA2, CDK19, AARS1, KLHL2, HECA, PARD6B, CBX7, SRF, PGAP3, NAV3, GALNS,
PPP1R8, SPATA2, CDK13

Decreased expression (187):
MRPL12, ARHGDIA, ILK, MGAT4B, EPHB4, TRIM5, GPS1, DIPK2B, ECH1, ATF6B, ORAI2, GPR15, THAP4, EIF5A, PPP1R13L, RAC3, MRPS12, DOCK6, HIGD2A, CTDSPL, RPS6KA4, FASN, PTK7, MRPL23, LGALS1,
TPI1, TLK1, ADISSP, NEBL, B4GALT7, IFT22, EGLN3, ACVRL1, PRMT1, BAD, MAS1, RGCC, CAD, SNRPF, VAV2, PLA2G4C, KDELR1, PCBD1, GNB2, UGT2B28, ARMC7, CAV1, CETN3, SLC5A5, ECE1,
FABP5, MAPT, POLR2E, CDKL3, C1QBP, PPP5C, GATB, TXNL4B, FXYD5, ID3, LIMD1, SRM, MZF1, NREP, NME1, FAM76A, POLM, OR7C2, TSPAN32, TAF10, PIDD1, P4HB, BMP4, TGFB1, SPPL2B,
OGDH, HRAS, PEX16, PLEKHG6, PPP1R14B, MPV17, RBCK1, RNH1, FRY, CENPX, CNTFR, AAAS, CACNB4, PGLS, MPDU1, BCAS4, FOXD1, SLC17A9, PDAP1, TMED9, ZBTB44, LAMTOR2, MED12, ATF7, ARRB1,
PDLIM7, ADRA2B, PLD2, ITPR2, MRPL19, LINC00652, NPY6RP, FLNA, VPS53, CST5, SLC35F6, CACNB1, TPSG1, MYO15B, MFNG, ZDHHC24, RGR, SHC1, CTNNB1, OXA1L, FAAP100, RAB3B, STX10, RAC2, SMG9,
SLC17A4, BAX, TRPC2, CREB3, GJB4, NBEAL2, STAT2, TOMM22, PROCR, PSD4, LHX6, SHFL, ASPSCR1, IFITM3, GPR12, FAM120A, RMND1, BFSP1, PMVK, EHMT1, PKD2L1, EXOSC5, TAF1C, CACNB3, NPLOC4,
NUTF2, HSPB1, DNAAF11, NOP16, FOXK2, GRK2, MID2, AAMP, GADD45GIP1, WDR55, SLC16A1, FAM86C1P, IKZF2, CLPP, PILRB, SLC66A3, PAFAH1B3, MYCNOS, FRMD8, NPM1, PGLYRP4, ARMC9, SLC2A4RG, ANXA6, TMEM259,
HSPB6, SEC14L2, MRPL17, N4BP3, DDX60, F2R, HSPG2, ALOXE3, CNTNAP1, GPR50, LGALS13, MRPS28

Gene list: BRD-K93459372
